CRCGN011_HEPG2_24H:P11
Homo sapiens, Harmonizome dataset Carcinogenome Chemical Perturbation Carcinogenicity Signatures

promethazine 2.52 um perturbation at 24 h in HEPG2 (Carcinogenome)

Set type: small molecule perturbation
Association: gene-small molecule perturbation associations by differential expression of gene following small molecule perturbation
Measurement: gene expression by L1000 assay

Increased expression (43):
ST3GAL5, NMU, MSRA, CHMP6, HERC6, NR1H2, MLLT11, LAGE3, PLSCR1, BIRC2, NUDT9, MEST, GSTZ1, SSBP2, SKIC2, NFATC4, SCRN1, MAPKAPK2, IFIT1, IFI44L, GDI1, PRAF2, CALU, DIPK1A, TIAM1,
DEF8, RAB23, CADPS2, ISG15, NAA10, NME4, PHKA1, SLC10A3, USP7, IPO13, PHF11, SEC16A, OLFML3, EIF2AK2, COPG1, TRIM9, TMEM184B, ADH5

Decreased expression (84):
IARS2, HSD17B11, CDKN1B, ISOC1, DNM1L, USP6NL, LDHD, CDC20, HACD3, C2CD5, MAP7, FAIM, FGFR4, CCNB2, GRWD1, FASTKD5, LRCH1, NVL, DHRS7, DSG2, CDKN2AIP, PCNA, FBXO7, ECHS1, H2BC3,
DDC, AURKB, LOC124907090, DERA, AIDA, MFSD6, CDC42, TEP1, MLLT10, PCK2, PEDS1, ETNK1, PTPN20, TAPT1, MBTD1, RALGPS2, RBM15B, IQSEC3, NR1H3, GNS, TCEANC2, CREBL2, VIL1, PEX26, DNASE2B,
PARP3, AZGP1, SPTLC3, LSM5, YARS2, ZNF154, IL2RG, DLST, HTR1E, CYB5R5, SLAMF8, MED21, ZNF586, RESF1, ABCB1, PIK3IP1, NDUFB5, FEV, RFX3, CDADC1, OARD1, MYO5C, PROX1, ZNF506, LFNG,
PSORS1C1, ZNF280D, GOLGA6B, VENTX, IL2RA, AGPS, TAF15, NLRP2, CHIC2
